KCNG1 knockdown 96h HEPG2
Homo sapiens, Enrichr library L1000 Kinase and GPCR Perturbations

Set type: genes differentially expressed after knockdown, knockout, mutation or overexpression of the named gene
Resource: https://clue.io/

Up-regulated or higher (300):
ADCYAP1R1, AFG2B, AGR2, AGRN, AGRP, AKAP4, AKAP8L, ANKMY1, ANP32A-IT1, ARPIN, ARR3, ATG4B, ATG5, B4GALT3, BAIAP3, BAZ2A, BCAN, BCL2, BIN3-IT1, BMP3, BRAP, BRCA1, BRWD1, CA5B, CACNA1G,
CALCR, CASP2, CCDC33, CCDC40, CCDC85B, CCT8L2, CD209, CDH9, CDK13, CDK20, CDK3, CDKL3, CDX4, CEP290, CFAP74, CHRNA10, CLBA1, CLCNKB, CRBN, CRCP, CREBBP, CRHR1, CRLF2, CRYGB, CSPG5,
CSPP1, CUL3, CYLC1, DBF4B, DCC, DDX24, DDX31, DHX34, DHX38, DHX58, DLEU2, DMWD, DNAAF8, DNAH9, DNAJC16, DRICH1, DUS2, DUSP11, DYRK1A, E4F1, EBNA1BP2, EDC4, EDRF1, EEF1A1, EIF2S1,
EIF5B, EMC1, EOGT, ESF1, ETV1, EXOSC2, FANCA, FBXL18, FBXO42, FBXW10B, FER1L4, FKRP, FNDC8, FYN, GABRD, GGA2, GNAT1, GNL3L, GNL3LP1, GOLGA2P5, GOLGA6A, GOSR1, GPALPP1, GPATCH2L, GPR157,
GPR31, GPR32, GPR45, GTF2H1, H3C6, H4C2, H4C4, HCN4, HDAC6, HECW1, HES2, HEXA-AS1, HLA-DMA, HLA-DRB6, HOOK2, IDI2-AS1, IFT54, IGF2R, IL19, IL23A, INSL6, INSRR, ISG20L2, ITSN2, IZUMO4,
JPH2, KCNA10, KCNC2, KCNG1, KCNJ14, KEAP1, KHDC4, KHDRBS1, KLHL18, KRT37, KRT75, L3MBTL1, LAP3, LINC02249, LOC284244, LOC646934, LRCH3, LYZL6, MAPK8IP1, MAPK8IP3, MCM3AP, MDM2, MED27, METAP2, METTL18,
MIER2, MLLT10, MMP25, MOCS3, MORC3, MTA2, MTNR1B, MUS81, NAT9, NCKIPSD, NCR3, NEK1, NEUROD4, NFKBIB, NPC1, NPFF, NPY2R, NRF1, NRP2, NTN3, NUFIP1, OGFOD2, OR2J2, OTUD4, PAK2,
PAK4, PAPPA2, PARP11, PCDHGA9, PCNX1, PCYT1A, PDIA2, PHF7, PHF8, PHKG2, PIGL, PIWIL2, PKDREJ, POFUT2, POLD3, POP1, PRAMEF10, PRDM16, PREX2, PRICKLE3, PRMT7, PRMT8, PRRC2C, PSORS1C1, PTPN22,
PVT1, RAE1, RASAL2, RASGRF1, RBBP6, RBM22, RBM48, RBM4B, RBM5, RBMXL2, REL, REXO4, RFXAP, RGS12, RGS6, RNF2, RO60, RPL18, RPL27, RPL32, RPL7A, RPLP0, RPLP1, RPS15A, RPS18,
RPS19, RPS24, RRP12, RRP1B, RRP8, RSF1, RUBCN, S1PR2, SART3, SCLY, SCNN1D, SENP5, SETD4, SIKE1, SLC1A6, SLC30A3, SMG6, SP100, SP140L, SPACA9, SPAM1, SPTLC2, SRRT, STX2, STYK1,
SUPT20H, SURF2, TAF1C, TBL1Y, TCF3, TELO2, TIMM50, TOX4, TRAF2, TRAPPC10, TRIM3, TRMT61A, TRPM3, TRPV5, TSSK1B, TTC4, TTLL3, UBC, UBE3A, UFM1, URB1, URI1, USP2, VAC14, VN1R1,
VRK3, WBP4, WRAP53, WRAP73, YY2, ZBTB24, ZBTB43, ZBTB48, ZBTB7A, ZCCHC4, ZCWPW1, ZFP2, ZNF112, ZNF132, ZNF136, ZNF174, ZNF221, ZNF224, ZNF442, ZNF460, ZNF473, ZNF562, ZNF574, ZNF767P, ZNF79

Down-regulated or lower (300):
ABCB7, ACADVL, ACSBG1, ACTR1A, ADAM10, ADAM22, ADCK2, ADGRE3, AGL, AIFM1, AKAP1, ALDOAP2, ALG3, ANAPC13, ANKHD1, APBA1, APOBEC1, AQR, ARHGAP1, ASS1, ATG13, ATG3, ATRX, ATXN7L1, BCAP29,
BCKDHB, BCKDK, BLTP1, BNIP3L, BPY2, BTN1A1, BTRC, C13ORF41, C1QBP, C1RL, C22orf46P, C3, C5AR2, CABIN1, CACNG4, CACNG5, CASP5, CATR1, CCDC82, CCL27, CD5, CD5L, CD68, CEBPB, CFTR,
CGGBP1, CHRNE, CLIC4, CLN6, CNNM1, COQ7, COX10, COX11, COX15, CPLX2, CRADD, CRAT, CUEDC2, CUL7, CYP2A7P1, CYP2U1, CYRIB, DBP, DDR1-DT, DECR1, DEFB126, DELE1, DGCR11, DISC1, DKFZP434C153,
DLX4, DMAC2L, DOCK5, DPYSL2, DUT, DXO, EDEM2, EIF2S2, ELL2, ENTPD2, EPHA1, EPOR, ERC1, ERC2-IT1, ETFB, EXD3, FAM174C, FAM186A, FAM3A, FASTK, FBXW4P1, FDPS, FETUB, FH, FHIP2B,
FKBP8, FLAD1, FLJ11292, FLJ13224, FN1, FN3K, FNDC4, FOCAD, GABRR2, GAGE1, GDF15, GNAO1, GPR176, GREB1L, GRK6, GSTM1, GTF2E2, HAX1, HOXC13, HRH3, HSD17B10, HSPB1, HSPB2, ICAM3, ID2B,
IDH2, IL17RC, KCNA3, KCNAB2, KDM4C, KIF1C, KLF17P1, KLHL9, KLK13, LANCL1, LARGE1, LILRA1, LILRA3, LILRB3, LMAN2, LMF1, LOC100287483, LOC57399, LOC644450, LONRF3, LRTM1, LUZP2, LYRM9, MADCAM1, MAP2K5,
MAPK3, MAPK4, MARCHF2, MASP2, METTL9, MIA2, MTHFS, MTMR1, MTMR8, MXD3, MYO19, MYO9B, NAGLU, NAPG, NCLN, NCOR1, NDUFA9, NDUFAF1, NDUFB3, NDUFB4, NDUFB8, NDUFS3, NDUFV2, NENF, NF2,
NIPSNAP1, NIT1, NLRX1, NPHP1, NR1I2, NSMCE4A, NUDT18, OCRL, ORAI3, OSM, P2RX3, PAK6, PAQR5, PARP16, PATJ, PCBD1, PCDHGB6, PCNA, PEX5, PFKFB4, PFN1, PIK3R2, PIN4, PLD2, PLOD3,
PLP2, PMF1, POLDIP2, PPARA, PPARGC1A, PPP1R11, PPP2R1A, PPP2R2D, PPP2R5D, PRAMEF11, PRKN, PRUNE1, PSG11, PSG2, PSME1, PSME2, PTPN6, PYCR1, RGS14, RHEB, RHOT1, RNF40, RPL10, RPL39, RPS23,
RPS29, RPS4X, RPS6KB2, RRAGA, SAMD14, SBSPON, SDHA, SDHB, SEL1L, SEMA4F, SGCA, SHMT1, SIGLEC8, SIRT5, SIRT6, SLC12A6, SLC15A1, SLC19A4P, SLC25A1, SLC25A10, SLC25A20, SLC25A4, SLC25A6, SLC28A2, SLC2A11,
SLC35F5, SLC48A1, SLC8A1, SNX1, SNX16, SORBS1, SOS2, SPIDR, ST3GAL4, STAMBP, STAMBPL1, STX17, STX4, SYNGR2, TAFAZZIN, TBX10, TCF12, TEX261, THAP4, TMEM134, TMEM161A, TMEM94, TNK2, TNKS, TP53AIP1,
TPI1, TPMT, TRAP1, TRAPPC9, TRBV10-2, TREX1, TRIM29, UBAP2L, UBE2D4, UBE3C, UBXN2B, UNC93A, USP22, VPS13A, VPS45, VPS53, WAS, WDTC1, ZBTB14, ZBTB7C, ZDHHC24, ZIC4, ZMYND8, ZNF205-AS1, ZZEF1
